Organism: Homo sapiens
Source: Harmonizome dataset LINCS L1000 CMAP Signatures of Differentially Expressed Genes for Small Molecules
Set type: small molecule perturbation
Association: gene-small molecule associations by differential expression of gene following small molecule perturbation
Measurement: gene expression by L1000 assay

Increased expression (42):
KCNJ2, UPK1B, LAMP1, EREG, FOLR1, H2BC12, ACKR3, P4HTM, CD163, CXCL10, UCHL1, TRD, CLU, ADA2, IL2RA, CXCL9, PLAU, CHN2, RUNX3, DEPTOR, ZNF331, NPL, 1060P11.3, H1-2, E2F2,
CYP1B1, RUBCNL, CTSS, IDO1, NR4A1, CCL5, H2BC5, TRDV3, H2BC4, IFITM1, NTS, CCL18, CLIC5, CYP2E1, LDHB, EGR1, FOSB

Decreased expression (34):
- IGKV1-5 (immunoglobulin kappa variable 1-5)
- CCNF (cyclin F)
- TM4SF1 (transmembrane 4 L six family member 1)
- MMP7 (matrix metallopeptidase 7)
- NRIP1 (nuclear receptor interacting protein 1)
- MARCKSL1 (MARCKS like 1)
- IER3 (immediate early response 3)
- TBC1D4 (TBC1 domain family member 4)
- H2AX (H2A.X variant histone)
- ELP1 (elongator acetyltransferase complex subunit 1)
- IGHM (immunoglobulin heavy constant mu)
- HSPA8 (heat shock protein family A (Hsp70) member 8)
- PLK1 (polo like kinase 1)
- ANXA4 (annexin A4)
- TUBB3 (tubulin beta 3 class III)
- NREP (neuronal regeneration related protein)
- EIF5 (eukaryotic translation initiation factor 5)
- TMEM45A (transmembrane protein 45A)
- TUBB4B (tubulin beta 4B class IVb)
- CDC20 (cell division cycle 20)
- S100A7 (S100 calcium binding protein A7)
- RRM2 (ribonucleotide reductase regulatory subunit M2)
- KDM3A (lysine demethylase 3A)
- IGLJ3 (immunoglobulin lambda joining 3)
- HSPA1A (heat shock protein family A (Hsp70) member 1A)
- SOX4 (SRY-box transcription factor 4)
- MAT2A (methionine adenosyltransferase 2A)
- TBP (TATA-box binding protein)
- C2CD5 (C2 calcium dependent domain containing 5)
- IGHD (immunoglobulin heavy constant delta)
- SULT1A1 (sulfotransferase family 1A member 1)
- BEX1 (brain expressed X-linked 1)
- GLRX (glutaredoxin)
- PROM1 (prominin 1)

Set: BRD-U82589721_-666_HEPG2_6.0_h_10.0_um
